LJP007 HCC515 24H-HG-14-8-02-10
Homo sapiens, Enrichr library LINCS L1000 Chem Pert

Set type: genes differentially expressed after treatment with a drug or compound
Resource: https://clue.io/

Up-regulated or higher (132):
- ABHD4 (abhydrolase domain containing 4, N-acyl phospholipase B)
- ACLY (ATP citrate lyase)
- AGR2 (anterior gradient 2, protein disulphide isomerase family member)
- AKR1C1 (aldo-keto reductase family 1 member C1)
- AKR1C2 (aldo-keto reductase family 1 member C2)
- AKR1C3 (aldo-keto reductase family 1 member C3)
- ALDOC (aldolase, fructose-bisphosphate C)
- AMACR (alpha-methylacyl-CoA racemase)
- AMDHD2 (amidohydrolase domain containing 2)
- ANXA4 (annexin A4)
- APOD (apolipoprotein D)
- ASAH1 (N-acylsphingosine amidohydrolase 1)
- ATP6AP1 (ATPase H+ transporting accessory protein 1)
- ATP9A (ATPase phospholipid transporting 9A)
- BHLHE40 (basic helix-loop-helix family member e40)
- BZW2 (basic leucine zipper and W2 domains 2)
- C14orf132 (chromosome 14 open reading frame 132)
- CAPG (capping actin protein, gelsolin like)
- CAPN1 (calpain 1)
- CCN3 (cellular communication network factor 3)
- CETN2 (centrin 2)
- CFB (complement factor B)
- CHMP1B (charged multivesicular body protein 1B)
- CLN3 (CLN3 lysosomal/endosomal transmembrane protein, battenin)
- CTSA (cathepsin A)
- CYBB (cytochrome b-245 beta chain)
- CYP1B1 (cytochrome P450 family 1 subfamily B member 1)
- CYP4B1 (cytochrome P450 family 4 subfamily B member 1)
- DAB2 (DAB adaptor protein 2)
- DEFB1 (defensin beta 1)
- DMAC2L (distal membrane arm assembly component 2 like)
- DPP4 (dipeptidyl peptidase 4)
- DUSP3 (dual specificity phosphatase 3)
- EPHB2 (EPH receptor B2)
- FADS1 (fatty acid desaturase 1)
- FAM50A (family with sequence similarity 50 member A)
- FBLN1 (fibulin 1)
- FDPS (farnesyl diphosphate synthase)
- FGG (fibrinogen gamma chain)
- FOXO4 (forkhead box O4)
- FXYD2 (FXYD domain containing ion transport regulator 2)
- FZD5 (frizzled class receptor 5)
- GAA (alpha glucosidase)
- GNPDA1 (glucosamine-6-phosphate deaminase 1)
- GPNMB (glycoprotein nmb)
- GPX4 (glutathione peroxidase 4)
- GRN (granulin precursor)
- H2AC25 (H2A clustered histone 25)
- H2AC6 (H2A clustered histone 6)
- HBB (hemoglobin subunit beta)
- HBP1 (HMG-box transcription factor 1)
- HDAC6 (histone deacetylase 6)
- HLA-B (major histocompatibility complex, class I, B)
- HLA-DQA1 (major histocompatibility complex, class II, DQ alpha 1)
- HLA-E (major histocompatibility complex, class I, E)
- HLA-G (major histocompatibility complex, class I, G)
- HMG20B (high mobility group 20B)
- HMGCR (3-hydroxy-3-methylglutaryl-CoA reductase)
- HMOX1 (heme oxygenase 1)
- HNRNPH2 (heterogeneous nuclear ribonucleoprotein H2)
- HSD17B11 (hydroxysteroid 17-beta dehydrogenase 11)
- HSPB8 (heat shock protein family B (small) member 8)
- HTATIP2 (HIV-1 Tat interactive protein 2)
- IDH1 (isocitrate dehydrogenase (NADP(+)) 1)
- IDS (iduronate 2-sulfatase)
- IFI6 (interferon alpha inducible protein 6)
- IGBP1 (immunoglobulin binding protein 1)
- IL1R1 (interleukin 1 receptor type 1)
- IL6ST (interleukin 6 cytokine family signal transducer)
- IMPA2 (inositol monophosphatase 2)
- INSIG1 (insulin induced gene 1)
- IRS2 (insulin receptor substrate 2)
- LAMP2 (lysosome associated membrane protein 2)
- LCN2 (lipocalin 2)
- LDOC1 (LDOC1 regulator of NFKB signaling)
- LY75 (lymphocyte antigen 75)
- MAFB (MAF bZIP transcription factor B)
- MAP1LC3B (microtubule associated protein 1 light chain 3 beta)
- MBTPS1 (membrane bound transcription factor peptidase, site 1)
- ME1 (malic enzyme 1)
- MEIS1 (Meis homeobox 1)
- MME (membrane metalloendopeptidase)
- MSMO1 (methylsterol monooxygenase 1)
- MUC1 (mucin 1, cell surface associated)
- MVP (major vault protein)
- MXI1 (MAX interactor 1, dimerization protein)
- MYCN (MYCN proto-oncogene, bHLH transcription factor)
- NCF2 (neutrophil cytosolic factor 2)
- NEAT1 (nuclear paraspeckle assembly transcript 1)
- NEBL (nebulette)
- NEU1 (neuraminidase 1)
- NPC1 (NPC intracellular cholesterol transporter 1)
- NPC2 (NPC intracellular cholesterol transporter 2)
- NSDHL (NAD(P) dependent 3-beta-hydroxysteroid dehydrogenase NSDHL)
- P4HTM (prolyl 4-hydroxylase, transmembrane)
- PDZK1 (PDZ domain containing 1)
- PGGHG (protein-glucosylgalactosylhydroxylysine glucosidase)
- PIEZO2 (piezo type mechanosensitive ion channel component 2)
- PLD3 (phospholipase D family member 3)
- PSAP (prosaposin)
- PSMB8 (proteasome 20S subunit beta 8)
- QPRT (quinolinate phosphoribosyltransferase)
- RBM47 (RNA binding motif protein 47)
- RRAGD (Ras related GTP binding D)
- SC5D (sterol-C5-desaturase)
- SCD (stearoyl-CoA desaturase)
- SCNN1A (sodium channel epithelial 1 subunit alpha)
- SELL (selectin L)
- SGK1 (serum/glucocorticoid regulated kinase 1)
- SLC34A2 (solute carrier family 34 member 2)
- SLC3A1 (solute carrier family 3 member 1)
- SLC44A4 (solute carrier family 44 member 4)
- SPINT1 (serine peptidase inhibitor, Kunitz type 1)
- SPP1 (secreted phosphoprotein 1)
- SQSTM1 (sequestosome 1)
- STXBP1 (syntaxin binding protein 1)
- SYBU (syntabulin)
- TFPI (tissue factor pathway inhibitor)
- TIPARP (TCDD inducible poly(ADP-ribose) polymerase)
- TKT (transketolase)
- TLR4 (toll like receptor 4)
- TM7SF2 (transmembrane 7 superfamily member 2)
- TNFSF10 (TNF superfamily member 10)
- TPP1 (tripeptidyl peptidase 1)
- TSC22D3 (TSC22 domain family member 3)
- TTC39A (tetratricopeptide repeat domain 39A)
- UBL3 (ubiquitin like 3)
- UGDH (UDP-glucose 6-dehydrogenase)
- VAT1 (vesicle amine transport 1)
- WDTC1 (WD and tetratricopeptide repeats 1)
- WFDC2 (WAP four-disulfide core domain 2)
- ZCCHC14 (zinc finger CCHC-type containing 14)

Down-regulated or lower (126):
- FXYD6 (FXYD domain containing ion transport regulator 6)
- PLAUR (plasminogen activator, urokinase receptor)
- ADAMTS1 (ADAM metallopeptidase with thrombospondin type 1 motif 1)
- PCNA (proliferating cell nuclear antigen)
- ASF1B (anti-silencing function 1B histone chaperone)
- NFIB (nuclear factor I B)
- CCNA2 (cyclin A2)
- TMEM158 (transmembrane protein 158)
- PA2G4 (proliferation-associated 2G4)
- CHIC2 (cysteine rich hydrophobic domain 2)
- CSRP1 (cysteine and glycine rich protein 1)
- SLC75A1 (solute carrier family 75 member 1)
- CADM1 (cell adhesion molecule 1)
- PHLDA2 (pleckstrin homology like domain family A member 2)
- SFRP1 (secreted frizzled related protein 1)
- SDF2L1 (stromal cell derived factor 2 like 1)
- CTNNAL1 (catenin alpha like 1)
- PLAU (plasminogen activator, urokinase)
- SHCBP1 (SHC binding and spindle associated 1)
- CCND1 (cyclin D1)
- TIMP3 (TIMP metallopeptidase inhibitor 3)
- TPM1 (tropomyosin 1)
- MCM7 (minichromosome maintenance complex component 7)
- CKS1B (CDC28 protein kinase regulatory subunit 1B)
- LSM6 (LSM6 homolog, U6 small nuclear RNA and mRNA degradation associated)
- MAD2L1 (mitotic arrest deficient 2 like 1)
- PDSS1 (decaprenyl diphosphate synthase subunit 1)
- BTG3 (BTG anti-proliferation factor 3)
- PLAT (plasminogen activator, tissue type)
- PHLDA1 (pleckstrin homology like domain family A member 1)
- MICAL2 (microtubule associated monooxygenase, calponin and LIM domain containing 2)
- HBEGF (heparin binding EGF like growth factor)
- MCM10 (minichromosome maintenance 10 replication initiation factor)
- CA2 (carbonic anhydrase 2)
- NCAM1 (neural cell adhesion molecule 1)
- RRM2 (ribonucleotide reductase regulatory subunit M2)
- SERPINA3 (serpin family A member 3)
- DTL (denticleless E3 ubiquitin protein ligase adapter)
- CDK1 (cyclin dependent kinase 1)
- HLA-DQB1 (major histocompatibility complex, class II, DQ beta 1)
- SHB (SH2 domain containing adaptor protein B)
- GINS2 (GINS complex subunit 2)
- HMGB2 (high mobility group box 2)
- SLC24A3 (solute carrier family 24 member 3)
- TOP2A (DNA topoisomerase II alpha)
- ROPN1B (rhophilin associated tail protein 1B)
- MCM5 (minichromosome maintenance complex component 5)
- PRC1 (protein regulator of cytokinesis 1)
- UAP1 (UDP-N-acetylglucosamine pyrophosphorylase 1)
- MYCBP (MYC binding protein)
- TRIP13 (thyroid hormone receptor interactor 13)
- PCLAF (PCNA clamp associated factor)
- CENPU (centromere protein U)
- CDC20 (cell division cycle 20)
- CTPS1 (CTP synthase 1)
- TK1 (thymidine kinase 1)
- SLC16A1 (solute carrier family 16 member 1)
- RAD51C (RAD51 paralog C)
- RPS4Y1 (ribosomal protein S4 Y-linked 1)
- NT5E (5'-nucleotidase ecto)
- COL1A2 (collagen type I alpha 2 chain)
- RFC4 (replication factor C subunit 4)
- SUV39H1 (SUV39H1 histone lysine methyltransferase)
- CX3CR1 (C-X3-C motif chemokine receptor 1)
- KIF18B (kinesin family member 18B)
- NOP56 (NOP56 ribonucleoprotein)
- FANCI (FA complementation group I)
- ELF5 (E74 like ETS transcription factor 5)
- DUT (deoxyuridine triphosphatase)
- PBK (PDZ binding kinase)
- EXO1 (exonuclease 1)
- MYC (MYC proto-oncogene, bHLH transcription factor)
- BIRC5 (baculoviral IAP repeat containing 5)
- PDGFRA (platelet derived growth factor receptor alpha)
- LGALS1 (galectin 1)
- CAVIN1 (caveolae associated protein 1)
- GPM6B (glycoprotein M6B)
- PADI2 (peptidyl arginine deiminase 2)
- H2AX (H2A.X variant histone)
- MYBL1 (MYB proto-oncogene like 1)
- DSCC1 (DNA replication and sister chromatid cohesion 1)
- ORC6 (origin recognition complex subunit 6)
- DDX21 (DExD-box helicase 21)
- CCN1 (cellular communication network factor 1)
- YKT6 (YKT6 vesicular SNARE protein)
- PRKACB (protein kinase cAMP-activated catalytic subunit beta)
- CREB3L2 (cAMP responsive element binding protein 3 like 2)
- DNAJC9 (DnaJ heat shock protein family (Hsp40) member C9)
- MCM2 (minichromosome maintenance complex component 2)
- SMC4 (structural maintenance of chromosomes 4)
- EZH2 (enhancer of zeste 2 polycomb repressive complex 2 subunit)
- ARL4C (ARF like GTPase 4C)
- CDC6 (cell division cycle 6)
- ODC1 (ornithine decarboxylase 1)
- AGPAT5 (1-acylglycerol-3-phosphate O-acyltransferase 5)
- FOSL1 (FOS like 1, AP-1 transcription factor subunit)
- TIPIN (TIMELESS interacting protein)
- NOLC1 (nucleolar and coiled-body phosphoprotein 1)
- TGFA (transforming growth factor alpha)
- RRM1 (ribonucleotide reductase catalytic subunit M1)
- CDC45 (cell division cycle 45)
- USP1 (ubiquitin specific peptidase 1)
- DLC1 (DLC1 Rho GTPase activating protein)
- HEPH (hephaestin)
- TCN1 (transcobalamin 1)
- SMURF2 (SMAD specific E3 ubiquitin protein ligase 2)
- PRNP (prion protein (Kanno blood group))
- DKK1 (dickkopf Wnt signaling pathway inhibitor 1)
- MAP2K3 (mitogen-activated protein kinase kinase 3)
- COL6A2 (collagen type VI alpha 2 chain)
- TESC (tescalcin)
- KRT6B (keratin 6B)
- MCM3 (minichromosome maintenance complex component 3)
- RFC3 (replication factor C subunit 3)
- CXCL1 (C-X-C motif chemokine ligand 1)
- INHBA (inhibin subunit beta A)
- RFC2 (replication factor C subunit 2)
- ATAD2 (ATPase family AAA domain containing 2)
- IGFBP5 (insulin like growth factor binding protein 5)
- GINS1 (GINS complex subunit 1)
- DHFR (dihydrofolate reductase)
- TYMS (thymidylate synthetase)
- RGS2 (regulator of G protein signaling 2)
- FST (follistatin)
- FEN1 (flap structure-specific endonuclease 1)
- ZWINT (ZW10 interacting kinetochore protein)
